Phenylephrine (hydrochloride)_A-172
Homo sapiens, Harmonizome dataset Tahoe Therapeutics Tahoe 100M Perturbation Atlas

Phenylephrine (hydrochloride) perturbation in A-172 cell line (Tahoe Therapeutics)

Set type: drug perturbation
Association: gene-drug perturbation associations by differential expression of gene following drug perturbation
Measurement: gene expression by RNA-seq

Increased expression (100):
AKAP12, ABCA1, SPARC, DLG1, TPM4, TRIO, PLAT, HSP90AB1, P4HA1, KCNMA1, COL3A1, ERRFI1, AHNAK, B2M, ITGB1, FBN1, ZEB1, NUCKS1, TPM3, ATP13A3, FLNB, FNDC3B, GLS2, GPC6, PBX3,
CDH13, ACTR2, P4HB, SPTBN1, ELL2, SERPINE2, AKT3, USP34, CANX, BNIP3L, POTEF, ITCH, KIF5B, INSIG2, RAB1A, STC1, PTMA, MYOF, CENPF, ACBD3, CALM2, SBF2, AGPAT5, XPO1, PALM2AKAP2,
PPFIBP1, YWHAZ, DCAF6, HELZ, MSN, ARRDC3, PDIA3, HIVEP2, PGK1, SETD5, HNRNPA2B1, SLC5A3, GOLGA4, SEPTIN2, EGLN1, PDIA6, RAI1, ERBIN, NAP1L1, SOD2, CD109, LAMC1, CD99, CRIM1, SPIRE1,
SMG1, LIMS1, GBE1, IRF2BP2, TOP2A, ADAM17, CYLD, DIP2C, ENO1, CDH2, MATR3, IGF2BP3, CALR, HSP90AA1, FCHSD2, AFDN, ZFP36L1, MDM2, SF3B1, PRELID2, CDK19, TNKS, LOXL2, SUCO, RO60

Decreased expression (100):
- TMSB10 (thymosin beta 10)
- IGFBP3 (insulin like growth factor binding protein 3)
- PODXL (podocalyxin like)
- GAPDH (glyceraldehyde-3-phosphate dehydrogenase)
- HSPA5 (heat shock protein family A (Hsp70) member 5)
- HLA-B (major histocompatibility complex, class I, B)
- LOX (lysyl oxidase)
- NAV1 (neuron navigator 1)
- NDRG1 (N-myc downstream regulated 1)
- RSAD2 (radical S-adenosyl methionine domain containing 2)
- GLIS3 (GLIS family zinc finger 3)
- IFITM3 (interferon induced transmembrane protein 3)
- RIGI (RNA sensor RIG-I)
- ZC3HAV1 (zinc finger CCCH-type containing, antiviral 1)
- COL5A1 (collagen type V alpha 1 chain)
- CD44 (CD44 molecule (IN blood group))
- STAT1 (signal transducer and activator of transcription 1)
- LOC112694756 (uncharaterized LOC112694756)
- THBS2 (thrombospondin 2)
- ADAMTS6 (ADAM metallopeptidase with thrombospondin type 1 motif 6)
- S100A10 (S100 calcium binding protein A10)
- HLA-C (major histocompatibility complex, class I, C)
- NHS (NHS actin remodeling regulator)
- FLNA (filamin A)
- SAMD9 (sterile alpha motif domain containing 9)
- VEGFC (vascular endothelial growth factor C)
- RNF213 (ring finger protein 213)
- MX2 (MX dynamin like GTPase 2)
- IFITM1 (interferon induced transmembrane protein 1)
- MEIS2 (Meis homeobox 2)
- LMNA (lamin A/C)
- RRBP1 (ribosome binding protein 1)
- SP100 (SP100 nuclear body protein)
- KCNQ5 (potassium voltage-gated channel subfamily Q member 5)
- ITGA3 (integrin subunit alpha 3)
- EHBP1 (EH domain binding protein 1)
- DCBLD2 (discoidin, CUB and LCCL domain containing 2)
- S100A6 (S100 calcium binding protein A6)
- HSP90B1 (heat shock protein 90 beta family member 1)
- DKK3 (dickkopf Wnt signaling pathway inhibitor 3)
- OSMR (oncostatin M receptor)
- ISG15 (ISG15 ubiquitin like modifier)
- IFI16 (interferon gamma inducible protein 16)
- FBXL17 (F-box and leucine rich repeat protein 17)
- PRSS23 (serine protease 23)
- ANKRD11 (ankyrin repeat domain 11)
- RPL28 (ribosomal protein L28)
- ARF1 (ARF GTPase 1)
- DDX60L (DExD/H-box 60 like)
- MAP4K4 (mitogen-activated protein kinase kinase kinase kinase 4)
- GNB1 (G protein subunit beta 1)
- MAP1B (microtubule associated protein 1B)
- TRIM56 (tripartite motif containing 56)
- SLC6A6 (solute carrier family 6 member 6)
- SAR1A (secretion associated Ras related GTPase 1A)
- WWTR1 (WW domain containing transcription regulator 1)
- P4HA2 (prolyl 4-hydroxylase subunit alpha 2)
- CAVIN1 (caveolae associated protein 1)
- EXT1 (exostosin glycosyltransferase 1)
- TRPC1 (transient receptor potential cation channel subfamily C member 1)
- CEP112 (centrosomal protein 112)
- NR2C2 (nuclear receptor subfamily 2 group C member 2)
- SCLT1 (sodium channel and clathrin linker 1)
- PARP14 (poly(ADP-ribose) polymerase family member 14)
- EXOC6B (exocyst complex component 6B)
- AHNAK2 (AHNAK nucleoprotein 2)
- PXDN (peroxidasin)
- RPL35A (ribosomal protein L35a)
- BBS9 (Bardet-Biedl syndrome 9)
- RPS19 (ribosomal protein S19)
- YEATS2 (YEATS domain containing 2)
- GSE1 (Gse1 coiled-coil protein)
- ZBTB20 (zinc finger and BTB domain containing 20)
- MBD5 (methyl-CpG binding domain protein 5)
- S100A4 (S100 calcium binding protein A4)
- GUK1 (guanylate kinase 1)
- WSB1 (WD repeat and SOCS box containing 1)
- PMP22 (peripheral myelin protein 22)
- LGALS1 (galectin 1)
- BMPR2 (bone morphogenetic protein receptor type 2)
- AGRN (agrin)
- ZNFX1 (zinc finger NFX1-type containing 1)
- AGPAT3 (1-acylglycerol-3-phosphate O-acyltransferase 3)
- IFI44 (interferon induced protein 44)
- RABGAP1L (RAB GTPase activating protein 1 like)
- BAZ2B (bromodomain adjacent to zinc finger domain 2B)
- RPS15 (ribosomal protein S15)
- PUM2 (pumilio RNA binding family member 2)
- IFI44L (interferon induced protein 44 like)
- PLSCR1 (phospholipid scramblase 1)
- CRADD (CARD and death domain containing adaptor protein)
- TRABD2B (TraB domain containing 2B)
- OGDH (oxoglutarate dehydrogenase)
- NID1 (nidogen 1)
- TNS3 (tensin 3)
- WARS1 (tryptophanyl-tRNA synthetase 1)
- SVIL (supervillin)
- CAPN2 (calpain 2)
- HS3ST3A1 (heparan sulfate-glucosamine 3-sulfotransferase 3A1)
- UNC5C (unc-5 netrin receptor C)
